Organism: Homo sapiens
Source: Harmonizome dataset Tahoe Therapeutics Tahoe 100M Perturbation Atlas
Set type: drug perturbation
Association: gene-drug perturbation associations by differential expression of gene following drug perturbation
Measurement: gene expression by RNA-seq

Increased expression (100):
EEF2, GOLGA4, HSP90B1, HSPA5, NDRG1, MDM2, HSP90AB1, TNFRSF10B, FAM13A, DSPP, VEGFA, P4HA1, RACK1, PABPC1, GFPT1, DSCAM, FTH1, ESYT2, RBPJ, KIF5B, CALR, SRRM2, UBA6, PTEN, MBNL2,
HDLBP, RPL3, RBM39, CANX, HNRNPA1, PRELID2, RNF43, ZFC3H1, OGA, YBX1, EREG, MON2, HSPD1, TPM3, FHIP1A, RNF145, SEC31A, ZNF292, EIF4B, DNM2, ZFAND3, MXI1, AKAP9, GBE1, NEBL,
AGAP1, NPM1, ERO1A, NCOR1, TMF1, RAB6A, CSNK1A1, NUP58, EEF1A1, SCFD1, PRRC2C, HSPA9, BIRC6, NBAS, HNRNPA2B1, DERA, BTBD9, ATXN1, HELZ, SRP54, GPRC5A, SF3B1, TMED2, KDM2A, EIF3A,
GSK3B, GCLC, WDR45B, UBR5, ZC3H11A, TXNIP, YTHDC1, SLC35A3, GARS1, MGAT5, YME1L1, CCNY, PSAT1, ACBD3, SEL1L, DDIT4, MARK3, DNAJC5, ESRP1, MARCHF6, AVL9, METTL15, TGFBR2, TNKS, SNX13

Decreased expression (100):
GAPDH, NPSR1, TMSB10, CD55, ATP1B1, MYO1E, SLC12A2, VCL, TPT1, PTMA, NALF1, RPS6, ACTG1, HSP90AA1, ALCAM, ANTXR2, MT2A, PTPRK, RPL35A, PDLIM5, GMDS, EXT1, S100A6, AHNAK, PSD3,
RPS24, RPLP2, FTL, LAMA4, PDE4D, IER3, ANXA2, MAML3, RPL34, MBNL1, S100A10, EGR1, FHIT, CADPS, RPS25, RPS23, SLC35F3, CCND1, PPP3CA, RPS11, GREB1L, TPM1, TPM4, PITPNC1, GRIN2B,
PHLDA1, ROCK2, MUC5AC, LOC102724023, RPL7A, IMMP2L, SMYD3, PALLD, TFF1, RPL9, CALM1, RPS29, CEACAM5, RPS19, ITGA2, B4GALNT3, SLC38A2, RPS27A, RPL32, LDHA, RPL31, SLC20A2, RPLP1, ONECUT3, TNFRSF21,
RPL36, SOX4, RPL28, PTPRB, RPL19, CCSER1, PCDH9, SLCO1B3-SLCO1B7, ZSWIM6, ITPR2, S100A9, F3, SAMD5, RPS5, PKM, RPS16, RPS15, DIAPH2, KRT19, MARCHF3, MT1X, SVIL, RPS10, RPL37, RPL38

Gene list: Levobupivacaine (hydrochloride)_LS 180
Levobupivacaine (hydrochloride) perturbation in LS 180 cell line (Tahoe Therapeutics)
